Organism: Homo sapiens
Source: Enrichr library LINCS L1000 Chem Pert
Set type: genes differentially expressed after treatment with a drug or compound
Resource: https://clue.io/

Up-regulated or higher (86):
ABCG1, ADCY9, AGR2, ARFGEF2, ATP6V1D, AURKA, AUTS2, AVPI1, B4GALT1, CAV1, CEMIP2, CLDN8, CREB3L2, CRIM1, CRTAP, CSNK1E, CTSB, CXCL13, CXCL9, DDIT4, DNAJB1, EGR1, EIF2S3, FBN2, FOXO1,
FXR1, GABRP, GOLM1, GPRC5A, HERPUD1, HLA-E, HSP90AB1, HSPA1A, HSPA4, HSPA6, HSPA9, HSPD1, HSPH1, ICAM1, IGHM, IGKV1-5, IGKV4-1, IGLJ3, IGLV3-19, INSR, KRT18, KRT7, KRT8, KRT81, LAPTM5,
LGALS8, MAFF, MT1E, MTUS1, MXRA7, NFAT5, NR4A3, P4HA2, PDLIM5, PECAM1, PPP1R16B, RAPGEF2, RCAN1, RSL1D1, S100P, SCGB1D2, SERPINH1, SIK1, SLC19A2, SLC39A14, SLC7A5, SLPI, SMNDC1, SPTBN1, SRC,
SRGN, STAM, STC2, STOM, TGFBR2, TIMP3, TLE4, TMEM268, TSKU, UGCG, ZDHHC6

Down-regulated or lower (93):
C6orf62, CENPU, DTL, CREB1, ACAT2, ETV1, SLC37A4, IL1B, CD47, AGT, IL13RA2, MCM3, ANKRD36B, CD9, PAQR4, CALML3, HMGA2, ASF1B, TXNDC9, AMDHD2, TCIM, SLC4A4, KLF4, TCN1, SH3BGRL,
UCP2, FABP1, GSTA4, MMD, LAMA3, TGFA, SPINK1, GINS2, RXYLT1, INSIG1, IL17RB, PTGS1, POLE2, ADH5, SPAG4, CDC45, FST, EGLN3, PXMP2, VCAN, SYNGR3, TM7SF2, HELLS, NTS, MCM5,
ABCC3, TSPAN8, CALB1, CEP15, AKR1C2, PRSS2, AKR1C3, TSEN2, SOX4, BNIP3, MSRB1, HNMT, RBP1, SORL1, IFIT1, SST, NREP, SPP1, DHFR, BTG1, EIF1AY, MMP1, POP5, REG1A, GCA,
ALOX5, DDB2, CLGN, ISG15, ANK3, PRIM1, POLD4, RFC2, MCM6, AK4, MMP7, CPE, NMU, GALNT6, DEFA5, TMEM45A, DBI, AKR1B10

Gene set: LJP005 PC3 24H-geldanamycin-1.11
